GSE74383_2_v_3_ror2_human
Homo sapiens, Harmonizome dataset RummaGEO Gene Perturbation Signatures

mcf7 wnt5a cell line er positive breast cancer mcf 7 control empty vector (pcdna) stimulation recombinant cells vs mcf7 ror2 wnt5a cell line er positive breast cancer mcf 7 overexpression construct stimulation recombinant cells (RummaGEO, )

Study: GSE74383
Link: https://rummageo.com/term-search?q=GSE74383
Set type: gene perturbation
Association: gene-gene perturbation associations by differential expression of genes across RNA-seq samples from NCBI GEO
Measurement: gene expression by RNA-seq

Increased expression (118):
ABCG2 ACOX1 ACTN1 AKAP9 AMER2 ANG ANKRD24 APOL2 ARPC1B ATMIN ATP6V1C2 BAMBI BASP1 C12orf75 C2orf72 CAMK1D CLYBL COMMD3-BMI1 CORO1C CORO2A CPNE4 CTSC CYP51A1 DENND2C DIO2
DTX4 EEIG2 EHD4 EXT2 FAM133A FAM47E-STBD1 FAT1 FN1 FOSL2 FYN GALNT17 GDPD5 GLRX5 GOLGA6L22 GPAT3 GPR135 GPX3 GSTM3 HACD1 HADHA HLA-C HNF4G HS6ST2 HSPB8 IFNGR1
KANK1 L1CAM LAMA4 LPCAT2 LPIN1 MAP4K4 MAP7D3 MAPK4 MARCHF8 MEGF9 MERTK MTARC1 MTMR2 NECAB1 NT5E OR4F3 PCSK6 PLEKHA2 PLXNA2 PON2 PRXL2A RAB15 RCN1 RGS16 RHOU
RIMS2 RIPK4 RORA RPL22L1 RSU1 SBDS SEC23A SEL1L3 SEPTIN11 SFTPA2 SH3KBP1 SLC16A1 SLC16A2 SLC25A43 SLC41A2 SLC4A8 SLCO2A1 SLCO2B1 SNTA1 SOS1 SPINK5 SPMIP11 STXBP5 SUSD1 SYNE3
SYNPO TNS1 TOX4 TRIP6 TSLIG3A TULP2 TYW1 UPK3A VIL1 WASF1 WASHC2C WIPF1 WSCD1 ZFP36L2 ZNF273 ZNF486 ZNF506 ZNF605

Decreased expression (102):
- ADAMTS15 (ADAM metallopeptidase with thrombospondin type 1 motif 15)
- AHSP (alpha hemoglobin stabilizing protein)
- ALCAM (activated leukocyte cell adhesion molecule)
- AMOT (angiomotin)
- ARHGEF28 (Rho guanine nucleotide exchange factor 28)
- ARHGEF37 (Rho guanine nucleotide exchange factor 37)
- ARID1A (AT-rich interaction domain 1A)
- ATAD2 (ATPase family AAA domain containing 2)
- ATP5IF1 (ATP synthase inhibitory factor subunit 1)
- ATP6V0D2 (ATPase H+ transporting V0 subunit d2)
- B3GALNT1 (beta-1,3-N-acetylgalactosaminyltransferase 1 (Globoside blood group))
- B3GALT5 (beta-1,3-galactosyltransferase 5)
- BCL3 (BCL3 transcription coactivator)
- BST2 (bone marrow stromal cell antigen 2)
- C6orf141 (chromosome 6 open reading frame 141)
- C9orf152 (chromosome 9 open reading frame 152)
- CA2 (carbonic anhydrase 2)
- CALML5 (calmodulin like 5)
- CFAP119 (cilia and flagella associated protein 119)
- CNOT8 (CCR4-NOT transcription complex subunit 8)
- COL12A1 (collagen type XII alpha 1 chain)
- CRISP3 (cysteine rich secretory protein 3)
- CROCC (ciliary rootlet coiled-coil, rootletin)
- CRY2 (cryptochrome circadian regulator 2)
- CSNK1A1 (casein kinase 1 alpha 1)
- CYP2J2 (cytochrome P450 family 2 subfamily J member 2)
- DHFR (dihydrofolate reductase)
- DIP2A (DIP2 acetate--CoA ligase A)
- DNM1 (dynamin 1)
- DYRK1A (dual specificity tyrosine phosphorylation regulated kinase 1A)
- ECI1 (enoyl-CoA delta isomerase 1)
- EGR3 (early growth response 3)
- ELAPOR1 (endosome-lysosome associated apoptosis and autophagy regulator 1)
- EPB41L4A (erythrocyte membrane protein band 4.1 like 4A)
- ERBB3 (erb-b2 receptor tyrosine kinase 3)
- EYA4 (EYA transcriptional coactivator and phosphatase 4)
- FAXDC2 (fatty acid hydroxylase domain containing 2)
- FBXO27 (F-box protein 27)
- FIMP1 (fertilization-influencing membrane protein 1)
- FOXJ3 (forkhead box J3)
- FZD4 (frizzled class receptor 4)
- GNA14 (G protein subunit alpha 14)
- GNAT3 (G protein subunit alpha transducin 3)
- HS3ST3A1 (heparan sulfate-glucosamine 3-sulfotransferase 3A1)
- HSH2D (hematopoietic SH2 domain containing)
- IGFBP5 (insulin like growth factor binding protein 5)
- INTS11 (integrator complex subunit 11)
- KIAA0319L (KIAA0319 like)
- LMBR1 (limb development membrane protein 1)
- MAP3K6 (mitogen-activated protein kinase kinase kinase 6)
- MSH2 (mutS homolog 2)
- MTURN (maturin, neural progenitor differentiation regulator homolog)
- MUC5AC (mucin 5AC, oligomeric mucus/gel-forming)
- MYCN (MYCN proto-oncogene, bHLH transcription factor)
- MYO10 (myosin X)
- MZB1 (marginal zone B and B1 cell specific protein)
- NUP205 (nucleoporin 205)
- PABPC1L2B (poly(A) binding protein cytoplasmic 1 like 2B)
- PCDHA6 (protocadherin alpha 6)
- PCDHB3 (protocadherin beta 3)
- PDE1A (phosphodiesterase 1A)
- PHGDH (phosphoglycerate dehydrogenase)
- PLEC (plectin)
- PLPPR2 (phospholipid phosphatase related 2)
- PROB1 (proline rich basic protein 1)
- PRRT3 (proline rich transmembrane protein 3)
- PTBP2 (polypyrimidine tract binding protein 2)
- PTPRN2 (protein tyrosine phosphatase receptor type N2)
- RAD54L (RAD54 like)
- RBBP4 (RB binding protein 4, chromatin remodeling factor)
- RERE (arginine-glutamic acid dipeptide repeats)
- RERG (RAS like estrogen regulated growth inhibitor)
- RTL9 (retrotransposon Gag like 9)
- SCUBE2 (signal peptide, CUB domain and EGF like domain containing 2)
- SEMA4A (semaphorin 4A)
- SLC25A29 (solute carrier family 25 member 29)
- SLC2A1 (solute carrier family 2 member 1)
- SLC35C1 (solute carrier family 35 member C1)
- SLC37A3 (solute carrier family 37 member 3)
- SLC44A5 (solute carrier family 44 member 5)
- SLC52A3 (solute carrier family 52 member 3)
- SLC5A12 (solute carrier family 5 member 12)
- SMIM22 (small integral membrane protein 22)
- SORCS2 (sortilin related VPS10 domain containing receptor 2)
- SRSF4 (serine and arginine rich splicing factor 4)
- ST6GALNAC1 (ST6 N-acetylgalactosaminide alpha-2,6-sialyltransferase 1)
- SYCP1 (synaptonemal complex protein 1)
- SYTL1 (synaptotagmin like 1)
- SYTL4 (synaptotagmin like 4)
- TBC1D9 (TBC1 domain family member 9)
- TFF3 (trefoil factor 3)
- THRAP3 (thyroid hormone receptor associated protein 3)
- TJP2 (tight junction protein 2)
- TMEM26 (transmembrane protein 26)
- TNFRSF19 (TNF receptor superfamily member 19)
- TONSL (tonsoku like, DNA repair protein)
- TPBG (trophoblast glycoprotein)
- TRAF7 (TNF receptor associated factor 7)
- TRAM1L1 (translocation associated membrane protein 1 like 1)
- TSTD1 (thiosulfate sulfurtransferase like domain containing 1)
- TUT4 (terminal uridylyl transferase 4)
- WASF2 (WASP family member 2)
